Organism: Homo sapiens
Source: BioGRID ORCS
Library: Liu Human CRISPR Knockout Library (CRISPRn H1 H2, H1/H2) (CRISPRn, knockout, Cas9)
Format: Pool, positive selection
Genes scored: 347
Analysis: MaGeckFlute
Study: Tsujino T (2023), PMID 36650183

Hits (347):
PARG, PARP2, PARP1, SIRAL2, PTDSS1, ATIC, USP48, GGNBP2, NOP58, DPF2, SIRAL1, ADPRS, FBXO42, TYMS, SPOP, SMARCC1, CARM1, EYA3, PPAT, CHEK2, GAPVD1, CNOT11, THAP11, XRCC4, BAP1,
PRKDC, E2F3, TBL1X, GFPT1, SMARCA4, CDK13, DLGAP5, TP53, XPO7, MPHOSPH10, CCDC6, SETD2, CHD8, NUP214, ACTR1A, UPF1, SCD, TPX2, ATL2, KIF18A, RNPC3, SOX4, PRR12, SBNO2, SEC23IP,
PIK3R4, GPS2, KDM2A, IREB2, RUMY4, ANKRD11, ILF3, PSMD10, FLVCR1, SLC7A1, HNRNPUL2, ZC3H15, FUBP3, SREBF1, CREBZF, APEX1, L2HGDH, TNRC6A, GCLC, ANKRD52, DDX41, NXT1, QARS1, HNRNPF, CTC1,
NUP155, CPSF4, MYBL2, NDRG3, PPP2R2A, HAUS3, HDAC3, NUP153, GART, RB1, MSL2, PRDM15, SOD2, AHCYL1, CCNE2, CASZ1, KAT7, E2F7, TMEM208, MSMO1, USP16, MAPKAPK5, KMT2E, MYC, NR2F2,
CCNE1, SIRT1, PHIP, YWHAB, CSK, MMD, RPTOR, U2AF2, FASTKD2, PHF23, TIMM13, UBE2S, ANGEL2, ATPAF2, ETNK1, FETUB, EMC2, NKX3-1, HTRA2, EIF2AK3, EEF1A1, CTPS1, MBTD1, UBE2G2, SMARCB1,
MRPL39, DROSHA, TRAPPC11, CCNI, RTF2, CCAR1, SLX9, GTF2A1, USP9X, ACTR1B, MTPAP, DHRS4, USP33, NFYB, FOXA1, EIF4A1, GNL3, ARL10, NUP107, RNF216, CENPT, PFAS, YY1, AFG3L2, PRKAG1,
CSE1L, FBXO22, SLC33A1, CENPE, SLC38A2, RBBP8NL, GTPBP6, PATJ, THAP7, YBX1, MOGS, GFM2, SRSF8, PPFIA1, SUPT6H, EIF4G1, TFDP1, OR13A1, POFUT1, VPS13D, SUDS3, MDM4, CAND1, QRICH1, FDPS,
PABPC1, UBA6, CLIP1, ABAT, CENPI, PRKACG, RALGAPB, CPT1A, SLTM, CCDC51, MED14, MORF4L2, BLTP1, PTP4A1, MSL1, CENPF, DLST, RRM2, SF3A1, ABCF2, SSBP3, VSTM4, EI24, EHHADH, MRPL15,
TMPRSS4, GANAB, USP3, NSD3, PPME1, ASXL1, LARP4B, BPTF, TRIM8, RAB10, SKA2, CCNT1, CNBP, TDG, RANBP2, TMOD2, GDPD5, U2SURP, HIC2, CWF19L2, ZMYND12, CAMTA1, DDX59, VPS26C, TKFC,
SMNDC1, NHEJ1, DCP1A, MAD2L1BP, UBR5, TASP1, CDKN1B, BIRC6, PNPLA4, CAD, AKAP8, ARIH1, ZCCHC8, CTNNBL1, HAUS4, ZNF143, OR51M1, DNAJC7, CEP295, INCENP, NBEAL2, GTSE1, ZNF706, TNRC6B, DRG2,
RPAP3, MRTO4, ZSCAN16, MIGA2, EIF3H, ARMC7, DYRK1A, COG3, C2CD3, EPC1, PEDS1, OSBPL3, MRPL19, OR51A7, INTS4, NDE1, INPPL1, ZNF280C, TOB1, SKA1, ZMYND8, MTR, CSNK2B, BTNL9, PGK1,
GPBP1, NUP133, ANGPTL4, COA7, CLPP, LDB1, TRIP13, HYDIN, LARP1, OR8K1, UBE4A, PBRM1, CBX5, MIEF1, CDKL1, HERC1, ZMIZ1, ACVR1, RBM17, SCYL1, B3GALT6, SPC25, ZCCHC17, EPS15, DENND2D,
CDK2AP2, PHLDB1, ARHGAP28, ZC3H10, SCAF1, TRMT6, MBTPS2, MACROH2A1, PDCD11, SERPINA12, ARID2, RUMY3, IFT122, RHAG, CFAP52, OIP5, RPS6KB1, WRAP53, ATP6V1C1, RPL11, HADHB, TMOD3, HES1, USF3, PFKM,
GCLM, HASPIN, EP400, G3BP1, PGP, PDXK, USF2, MAPKBP1, NUMB, ING5, OR13C3, NDC1, ACO2, NUDT19, NCLN, BCL9L, BRIP1, VBP1, CRLS1, ATP5PO, FMNL1, KLHL3

Screen: Increased drug resistance in LNCAP-C4-2B, Olaparib 5.0 µM
KO of the hit gene results in increased resistance to Olaparib
Cells: LNCAP-C4-2B (Prostate Cancer Cell Line)
Setup: Drug Exposure, 28 Days, Olaparib 5.0 µM
Phenotype: response to chemicals
